Gene set: GPR125 knockdown 96h HEPG2
Species: Homo sapiens
Database: Enrichr library L1000 Kinase and GPCR Perturbations
Set type: genes differentially expressed after knockdown, knockout, mutation or overexpression of the named gene
Resource: https://clue.io/

Up-regulated or higher (300):
ABT1 ACSL6 ACTL7A ACVR1B ADAMTS13 ADCY9 ADCYAP1R1 ADD1 ADGRG3 ADM2 AGFG2 AQP2 ASAP1-IT1 ASIC3 ATAT1 ATF7 BCAP29 BLTP1 BRSK2 BTN2A1 BTN2A3P C19orf73 C22orf31 C5AR2 CACNA1H
CACNA1S CALCOCO1 CASP2 CBL CBX4 CBX8 CCDC30 CCDC87 CCNP CDK12 CDK13 CDK3 CDKL2 CEACAM4 CEP164 CEP290 CEP83 CFAP46 CGGBP1 CLCN1 CLCN7 CNOT6 CNOT8 COA7 COL4A3
COLQ COQ8B CPNE6 CPSF7 CROCC CRTC1 CTAGE1 CTBP1 CUL5 CYLC1 CYRIB DARS2 DCAKD DCTN4 DDIT4 DDO DHX34 DLAT DLX4 DNAAF1 DNAJA2 DOC2A DOCK9 DPH5 DRD3
DTNA DYM E2F3 EGFR EIF4EBP2 ELK4 EPB41L5 ERC1 ERICH1 EXOC7 FAM193A FAM20B FARS2 FASTKD2 FGF21 FGF22 FGF6 FOXE3 GALR2 GAS8-AS1 GDNF GEMIN6 GIT2 GNAT1 GNRHR
GON4L GPR137 GPR173 GPR21 GRIK4 GRK2 GTF3C5 H1-3 HAUS3 HCFC1 HDAC11 HDAC6 HERC4 HESX1 HEXA-AS1 HRC HS6ST1 HSPA13 HTR7P1 HUS1 HYDIN IDUA IFNA10 IFNA4 IGHG1
IKZF1 IKZF2 ILRUN INPP4A INPP5K JAK3 JPH2 KAT2A KAZN KCNA3 KCNK13 KDM5A KRT32 LARP7 LCOR LFNG LGALS13 LGI1 LILRA5 LINC03124 LOC100127972 LOC100129648 LOC100131510 LOC100507424 LRIG2
LTB4R MAU2 MC3R MCM3AP-AS1 MDC1 MINK1 MIR600HG MKRN3 MPP3 MR1 MTNR1A MVK MYH15 N4BP2L2-IT2 NCDN NCOA2 NEUROG3 NOS1 NPAP1 NRL NUDT3 NUMA1 NUP160 NXF2 OBP2A
OPN1SW OR2B6 OR7C2 PATZ1 PCDH11Y PCDHA5 PCDHB1 PCDHGA3 PCDHGC3 PEX16 PFDN6 PFKFB2 PGK2 PHC3 PHLDB1 PIK3C3 PIK3R3 PIK3R4 PLA2G6 PLAGL2 PMS1 POM121L2 PRKCG PRR3 PSG11
PSORS1C1 PTPN21 PTPN4 PUS7L PYHIN1 QTGAL RAB40C RAD50 RAD52 RALGAPA1 RARG RBBP9 RCOR3 RECK RELA RFC1 RGS12 RGSL1 RHD RIC8B RPS14 RREB1 RUNX1 RUNX2 RXRB
S1PR5 SAFB SCIN SCN1A SCYL2 SEC14L4 SFSWAP SH2D3C SH3BP2 SIKE1 SLC5A2 SLC66A3 SLC9A6 SMG7 SNX16 SNX29 SOS2 SP100 SP140L SPPL2B SRGAP3 STK38 SUGP2 SYF2 SYNJ1
TAAR3P TAF11 TAF1B TAF1C TAF6L TAF9 TAP2 TAS2R13 TAS2R14 TAS2R4 TAS2R7 TAS2R8 TBC1D22B TBCC TBX1 TBX10 TESMIN TEX41 TMEM143 TMEM156 TOP3B TRA2A TRAP1 TRIM10 TRPM6
TRPV5 TTC21B TTI1 TUT4 UBR2 UNC5B UTP14A VPS13B VPS13D VWA7 XYLB ZBP1 ZBTB40 ZBTB7A ZCCHC4 ZDHHC17 ZFP2 ZNF154 ZNF205-AS1 ZNF337 ZNF493 ZNF614 ZNF75D ZNF76 ZZEF1

Down-regulated or lower (300):
ABCF2, ACADS, ACAP2, ACO1, ACTL7B, ADAMTSL2, AHI1, AKIRIN2-AS1, ALDOAP2, ANKZF1, ANXA2P3, AP3S2, ARMCX5, ARMH3, ASMT, BAHD1, BAIAP2L2, BCAS4, BMP3, BMP8B, BORCS6, BRF1, BTBD7, C13ORF41, C1orf50,
CACNG5, CADM4, CAMKMT, CCDC28B, CCDC71, CCND3, CDKN2D, CENPO, CETP, CFAP20, CFL1, CHRD, CHRNA10, CHRNE, CLEC4M, CLN6, CLOCK, CNOT1, CNPPD1, COPB2, CPM, CRCP, CRY2, CRYBB2P1, CTDP1,
DCTD, DGUOK, DHRS12, DHX38, DLGAP1, DMC1, DOCK5, DRICH1, DTNB, ECE1, EEF1A1, ELAC1, ELOVL6, EMC1, ENOX2, EPHA5, EVI5, EXO5, EXOC6B, F2RL3, FAM131B, FANCA, FASLG, FCN2, FGF3,
FOXL1, FRMD4B, FSTL4, GABARAPL3, GCGR, GFER, GHSR, GLI1, GLRA1, GLRX, GOSR2, GP6, GPR107, GPR135, GPR25, GPR31, GPR85, GRTP1, HCG4, HDLBP, HGC6.3, HGFAC, HMGCL, HMX1, HNRNPA3P1,
HOOK1, HOXC5, HS3ST3B1, HTR7, IGF2R, IGHA1, IL21, IL23A, IL33R, IMPACT, ING2, INPP5B, IQCC, IQSEC2, KCND1, KCNG1, KDM4D, KIAA0087, KIAA0319, KIAA0408, KIF1C, KIF25-AS1, KIF5A, KNL1, KPLCE,
KRT3, KRT33B, KRT36, KRT8, KSR1, LAMA1, LARGE1, LOC100130741, LOC100294145, LOC100507630, LOC399904, LOC79999, LPA, LPAR4, LRCH3, LRP5L, LRRC75B, LTA, MAGEB3, MAP4K2, MAPRE3, MBL1P, MECR, MED18, MED8,
MIA2, MMP24, MNMIP1, MOS, MPIG6B, MRM1, MRPS11, MTF2, MTNR1B, MYF5, MYO1E, MYO7B, NAGLU, NBR2, NECTIN1, NENF, NF2, NIN, NOL10, NOL9, NOX3, NPHP1, NPPA, NR1I3, NRG1,
NRIP2, NUDT1, NUDT7, NUP188, OPRD1, OTUD7B, OXCT2, PARD6B, PCBD1, PCDHA10, PCYT1A, PCYT1B, PDGFB, PFDN1, PFKFB4, PFN1, PHF24, PIAS3, PKNOX1, POLG, POLR2C, POU2F2, POU3F1, PPIA, PPP4R4,
PRCP, PRDM16, PRO2964, PROC, PSMD2, PURG, PYGO1, QPCTL, RAB27B, RAB7A, RAE1, RDH8, RECQL5, RGS7, RHBDL1, RIMS3, RNF2, RPA2, RPL23A, RPL27, RPL3, RPL39, RPLP2, RPS10, RPS12,
RPS15, RPS15A, RPS18, RPS23, RPS24, RRP8, RTF2, SAA3P, SARDH, SBSPON, SCFD1, SCLY, SDHAF1, SEC24D, SENP5, SFRP5, SHH, SIGLEC8, SLC25A6, SLC2A8, SLC35F5, SLC35H1, SLC38A12, SLC44A1, SLC67A2,
SMC2, SMPD1, SMPD3, SNRPA1, SNTB2, SNX1, SOX15, SOX30, SPATA31C2, SSTR5, ST3GAL2, ST8SIA3, STK25, SUN2, TAF13, TAT, TCP11L1, TEDAR, THOC5, TK2, TLX1, TMPRSS2, TNFRSF9, TOP3A, TP53TG5,
TRAF2, TRAPPC14, TRIM17, TRMU, TSKS, TUBBP5, TWF2, TXNL4A, UBTD1, UNC93A, USH1C, VSX1, WDR25, WFDC8, XPNPEP1, ZBTB32, ZC3H7B, ZFP37, ZHX3, ZIC4, ZKSCAN5, ZNF234, ZNF385D, ZNF771, ZNF79
